# BRD-K70057550

Organism: Homo sapiens
Source: Harmonizome dataset LINCS L1000 CMAP Chemical Perturbation Consensus Signatures
Set type: small molecule perturbation
Association: gene-small molecule associations by differential expression of gene following small molecule perturbation
Measurement: gene expression by L1000 assay

Increased expression (203):
CRIP1, GALT, SSBP2, EFNA4, PLP2, PTPRF, DGKA, SMARCD3, SSPN, RPGRIP1L, BBS4, BMP1, ANKRD40CL, PRR14, HDHD3, FLT3LG, MMP11, TBX1, IGSF3, ECH1, VAMP5, H2AC6, COL19A1, MATCAP2, ODAM,
SH2D1A, DOCK1, EFNA3, IFT140, ANKZF1, TRIM31, TP53AIP1, OPRM1, TCIRG1, SPEG, ZDHHC8BP, RNFT2, MAB21L1, BLVRB, CIB1, TMPRSS2, ACD, GATA4, ELAC1, CFTR, WNT5A, MAP3K6, CAMK4, ZFP30, ANGPT2,
PRKAG2, AEBP1, ARNT2, ZNF334, SNTA1, MYT1, COASY, MTUS1, LAMB4, METTL25B, SPI1, UBE2L6, MAB21L2, ITGA5, AHDC1, FHOD1, ABCG1, CDK5, ZNF112, CIAO3, GNG4, CBLC, RND2, BGN, TM4SF20,
MN1, PLXNA3, ACADS, PKNOX2, GOLGA2P5, FAT1, CABIN1, MYLK3, EGLN3, H2AC13, H2AC14, CTSZ, RAMP1, TTLL3, GABRE, PHKA1, LRFN3, RHOC, GUCY2C, NEK7, ANTXR1, SIRT4, ZNF248, RPS6KB2, SLC4A2,
BCKDK, TNK2, CLEC16A, ZNF177, MAP3K7CL, OSR2, SLC25A20, LCT, ARF3, NECAP2, ZNF573, LTBP4, CARS2, P3H4, FOXL2, CADM4, CD52, H2BC5, TDRD1, RBCK1, SH2B1, IL11RA, FAM114A1, NDUFAF5, RHBG,
TRIM2, NBEAL2, SETMAR, COL1A1, FZD3, GMIP, ADRB1, ZNF14, NONO, FAM50A, PRSS12, CRYBA2, TSN, HSDL2, VPS72, FBXL15, CDK5RAP1, MPST, ATP1A2, PPARD, SOX30, ORMDL2, BORCS6, ETHE1, TUBG2,
GAS2L1, ASAP3, POU3F2, PLEKHS1, PEX16, DLX4, CDH17, GRAP2, CD99, RPLP0, H1-2, ZAP70, E4F1, PDZRN3, NXPH4, RNH1, HEMK2, DGAT1, LMBR1L, TNXB, RBM42, EFEMP1, COL7A1, ZFP37, OXLD1,
HAPLN1, PEX11A, TFAP2B, CPS1, VASH2, TRNAU1AP, PGGHG, HSPG2, SEC14L2, PLCG1, ANKH, TOM1L1, PSMB8, CLK2, F12, DENND2B, SI, BMPR1A, CSNK1D, MICALL2, PAGE1, PAFAH1B3, LDLRAD4, IFI35, C17orf75,
IGFBP3, BET1L, SLC2A6

Decreased expression (274):
MSRA, NPHS2, SERPINB10, SLC22A6, ADGRA3, HAO2, CUBN, SLC13A3, RAP2B, GLYAT, PRDM1, PIK3CG, MMP8, GBA3, DPYS, KCMF1, CDH3, SLC17A1, MCTP1, BHMT, PTH1R, SLC22A2, MS4A3, SLC6A13, SLC2A9,
CYP4A11, SLCO4C1, SLC17A3, PGLYRP1, BHMT2, TNFRSF17, KIF5A, SLC22A11, RGL1, ALDH8A1, PARM1, UBA5, LGMN, TRPV5, UMOD, APOM, SLC22A8, URB2, IL18R1, DNAAF8, PPP2R2A, FTCD, SLC5A2, BPI, EHD4,
PUM3, SLC12A3, ADAM20, ANXA3, CRYAA, FMO1, ANKRD34C, CSF3, RBBP8, CEACAM8, BBOX1, PAH, HOXA5, SLC13A1, SLC7A2, REN, AJAP1, P2RX1, SATB2, PTGER4, KCNJ15, XPOT, AREG, ENOSF1, VCAM1,
TCERG1, TXNRD1, CDK14, ZER1, XPNPEP2, ADCYAP1, DRICH1, MYO1F, ATP6V0A2, SRPRA, DDAH1, BTN2A3P, USP2, CIT, STRN, USP14, ASCL3, RNASE3, DEFA4, KL, AFF2, HDC, SPATS2L, NAV3, DGCR5,
POLQ, MNDA, ZNF507, HSPA1A, CD38, PRG2, CADM3-AS1, SCAMP5, DYNLL1, NOL11, OR2S2, TFB2M, SLC12A1, OR1D2, MYO16, CNTN2, CASR, BTG2-DT, NME8, SLC5A4, DERL1, HSPA2, JCHAIN, AIF1, NYX,
PLEKHO2, ACRV1, PLEK, SERPINI1, CARD8, CRISP3, CD84, TENT5C, YTHDF2, SHBG, CAMSAP1, RNF208, GFRA3, CORO2B, NINJ2, CTSG, ASPA, FMO4, LILRA2, SLC27A2, TP53TG1, CLDN10, GLDC, EAF2, KHDRBS3,
GOLPH3L, C10orf95, HECW1, DENND2D, AKAP8, ENPEP, NXF3, EIF1, STOM, CX3CR1, HLA-DOB, UBB, CSF2RB, ADGRL2, AMPH, TTC27, PDZD8, HOXA4, YES1, LPAR3, SLC22A13, PTGS1, NECAB2, PPP2CA, STX3,
ALPL, RBM19, MMP9, SPRY2, GPR50, SIRPB1, MRPL44, MAPK13, HPD, ZNF473, TSPYL1, FBXL4, BARX1, COPS2, NAT8B, TNFSF18, SELE, EGOT, ZNF124, CYRIA, PCDH17, PRDM10, ART4, IL18RAP, VRK3,
F11R, CHST4, P2RY13, SIGLEC5, THNSL2, TAL1, SLAMF7, GJD2, COTL1, SERPINB2, IL4R, CSTF3, GCA, EYA3, RAB38, TRIM37, RDH14, EPHA4, ZNF8, RNF4, GPRC5D, ADGRE3, LDAH, LAT2, CNR2,
SEC23B, ENTPD7, P2RY14, CHRM2, HSPA13, POU2AF1, STIL, SLC6A12, KCNMB4, XBP1, CLDN1, CNNM2, PGLYRP4, OR10H3, NPY1R, HAAO, TLL2, TMEM176A, TOMM20, HCLS1, DNASE1L3, UBE2D2, IL33R, YRDC, TNN,
SYNGR1, SLC7A9, ZNF215, BTK, KIR2DS4, PCSK2, CDV3, PRPF38B, CADPS2, INCENP, EPX, SLC5A12, MMP17, CYP24A1, KRT10, TAF5L, TNFAIP8, EHD3, NHLH1, LRPPRC, IL6R, ZNF165, PTGER3, KCNMB1
